# CPC011 PC3 6H-3-deoxydenosine-10.0

Organism: Homo sapiens
Source: Enrichr library LINCS L1000 Chem Pert
Set type: genes differentially expressed after treatment with a drug or compound
Resource: https://clue.io/

Up-regulated or higher (66):
- PRUNE1 (prune exopolyphosphatase 1)
- CPA2 (carboxypeptidase A2)
- HFE (homeostatic iron regulator)
- ST8SIA3 (ST8 alpha-N-acetyl-neuraminide alpha-2,8-sialyltransferase 3)
- FAM131B (family with sequence similarity 131 member B)
- ITGA10 (integrin subunit alpha 10)
- CNOT8 (CCR4-NOT transcription complex subunit 8)
- NRG1 (neuregulin 1)
- CEND1 (cell cycle exit and neuronal differentiation 1)
- ITPR1 (inositol 1,4,5-trisphosphate receptor type 1)
- IL27RA (interleukin 27 receptor subunit alpha)
- TRPM3 (transient receptor potential cation channel subfamily M member 3)
- XK (X-linked Kx blood group antigen, Kell and VPS13A binding protein)
- EFCAB11 (EF-hand calcium binding domain 11)
- AKTIP (AKT interacting protein)
- APOOL (apolipoprotein O like)
- ZXDC (ZXD family zinc finger C)
- CCR1 (C-C motif chemokine receptor 1)
- IFI44L (interferon induced protein 44 like)
- NUPR1 (nuclear protein 1, transcriptional regulator)
- NPTN (neuroplastin)
- AKAP13 (A-kinase anchoring protein 13)
- CNOT3 (CCR4-NOT transcription complex subunit 3)
- ATP8B2 (ATPase phospholipid transporting 8B2)
- SEC22B (SEC22 homolog B, vesicle trafficking protein)
- NPTX1 (neuronal pentraxin 1)
- HOOK2 (hook microtubule tethering protein 2)
- APOE (apolipoprotein E)
- NUMA1 (nuclear mitotic apparatus protein 1)
- ITGB5 (integrin subunit beta 5)
- GAPDH (glyceraldehyde-3-phosphate dehydrogenase)
- ATP5PO (ATP synthase peripheral stalk subunit OSCP)
- NOP14-AS1 (NOP14 antisense RNA 1)
- CD44 (CD44 molecule (IN blood group))
- IDH3G (isocitrate dehydrogenase (NAD(+)) 3 non-catalytic subunit gamma)
- FASTKD5 (FASTK mitochondrial RNA regulator 5)
- CD1A (CD1a molecule)
- ARHGAP32 (Rho GTPase activating protein 32)
- DKFZP434A062 (uncharacterized LOC26102)
- NSUN6 (NOP2/Sun RNA methyltransferase 6)
- BABAM2 (BRISC and BRCA1 A complex member 2)
- ACKR4 (atypical chemokine receptor 4)
- IFT81 (intraflagellar transport 81)
- ABHD5 (abhydrolase domain containing 5, lysophosphatidic acid acyltransferase)
- KNOP1 (lysine rich nucleolar protein 1)
- ARHGAP15 (Rho GTPase activating protein 15)
- PARD3 (par-3 family cell polarity regulator)
- CCDC91 (coiled-coil domain containing 91)
- ID4 (inhibitor of DNA binding 4)
- LUM (lumican)
- WASHC4 (WASH complex subunit 4)
- C6orf47 (chromosome 6 open reading frame 47)
- TGM2 (transglutaminase 2)
- ADCY9 (adenylate cyclase 9)
- IL22RA1 (interleukin 22 receptor subunit alpha 1)
- ZWILCH (zwilch kinetochore protein)
- CORIN (corin, serine peptidase)
- IGFBP1 (insulin like growth factor binding protein 1)
- ANXA2P2 (annexin A2 pseudogene 2)
- JUN (Jun proto-oncogene, AP-1 transcription factor subunit)
- ETV5 (ETS variant transcription factor 5)
- TBXA2R (thromboxane A2 receptor)
- FBXO21 (F-box protein 21)
- FOS (Fos proto-oncogene, AP-1 transcription factor subunit)
- IER3IP1 (immediate early response 3 interacting protein 1)
- ETF1 (eukaryotic translation termination factor 1)

Down-regulated or lower (53):
ARHGAP28, ARHGEF3, ARL6IP1, ASB4, B4GALT4, BCAN, CAMK1G, CD6, CFLAR, CHI3L1, CHIC2, CHM, CUL4B, CUL9, DGKG, DHTKD1, EIF4E2, ELAVL1, ESRRG, FANCC, FBXL6, FDFT1, FKBP4, GABRR2, GAS2,
GATA2, GFPT1, H4C11, HCFC2, HLF, IL4R, KIF14, L1CAM, L1TD1, LPGAT1, MELK, MTERF3, NNT, NOSIP, NUSAP1, PHKG2, PRR7, PTK2B, RAC2, RUVBL1, S100A13, SH3BP5, SLC25A14, STAT3, TMCO1,
WASHC3, ZBTB3, ZNF451
